Gene set: CPC004 HA1E 24H-loxapine succinate-10.0
Species: Homo sapiens
Database: Enrichr library LINCS L1000 Chem Pert
Set type: genes differentially expressed after treatment with a drug or compound
Resource: https://clue.io/

Up-regulated or higher (42):
- ADH5 (alcohol dehydrogenase 5 (class III), chi polypeptide)
- AHNAK (AHNAK nucleoprotein)
- ALMS1 (ALMS1 centrosome and basal body associated protein)
- APOC4 (apolipoprotein C4)
- APOD (apolipoprotein D)
- ARHGAP35 (Rho GTPase activating protein 35)
- ASB8 (ankyrin repeat and SOCS box containing 8)
- ASGR2 (asialoglycoprotein receptor 2)
- ASH1L (ASH1 like histone lysine methyltransferase)
- ATP2B1 (ATPase plasma membrane Ca2+ transporting 1)
- BRCA2 (BRCA2 DNA repair associated)
- BRWD1 (bromodomain and WD repeat domain containing 1)
- C14orf93 (chromosome 14 open reading frame 93)
- CCL18 (C-C motif chemokine ligand 18)
- CDT1 (chromatin licensing and DNA replication factor 1)
- CFLAR (CASP8 and FADD like apoptosis regulator)
- CIB2 (calcium and integrin binding family member 2)
- CLCA2 (chloride channel accessory 2)
- CLEC4M (C-type lectin domain family 4 member M)
- CRB1 (crumbs cell polarity complex component 1)
- CYP1A1 (cytochrome P450 family 1 subfamily A member 1)
- DDX19A (DEAD-box helicase 19A)
- DNAI2 (dynein axonemal intermediate chain 2)
- DNAJB4 (DnaJ heat shock protein family (Hsp40) member B4)
- DNASE1L1 (deoxyribonuclease 1 like 1)
- DPT (dermatopontin)
- ELAVL4 (ELAV like RNA binding protein 4)
- GABRR2 (gamma-aminobutyric acid type A receptor subunit rho2)
- GNA11 (G protein subunit alpha 11)
- GYS1 (glycogen synthase 1)
- HADHB (hydroxyacyl-CoA dehydrogenase trifunctional multienzyme complex subunit beta)
- HNRNPH2 (heterogeneous nuclear ribonucleoprotein H2)
- ITGA8 (integrin subunit alpha 8)
- LST1 (leukocyte specific transcript 1)
- MTERF3 (mitochondrial transcription termination factor 3)
- NALF2 (NALCN channel auxiliary factor 2)
- NTRK2 (neurotrophic receptor tyrosine kinase 2)
- PSMA2 (proteasome 20S subunit alpha 2)
- PTK2B (protein tyrosine kinase 2 beta)
- SLC14A2 (solute carrier family 14 member 2)
- ZNF821 (zinc finger protein 821)
- ZNHIT6 (zinc finger HIT-type containing 6)

Down-regulated or lower (25):
LAMB4, NRG1, ARF6, DTNA, MYCBP2, TJAP1, GATA1, TAF7L, ECD, ARFGAP1, FGFR3, DDX27, CHAC1, NCAPD2, FCGR2C, PYY, CLTA, HAVCR1, LMX1B, DYRK2, CYP2E1, CA12, NTRK2, NIPSNAP1, KDELR2
